# LJP006 MDAMB231 3H-BMS-345541-3.33

Organism: Homo sapiens
Source: Enrichr library LINCS L1000 Chem Pert
Set type: genes differentially expressed after treatment with a drug or compound
Resource: https://clue.io/

Up-regulated or higher (66):
- ALDH3A2 (aldehyde dehydrogenase 3 family member A2)
- ALDH5A1 (aldehyde dehydrogenase 5 family member A1)
- ANXA1 (annexin A1)
- APLP2 (amyloid beta precursor like protein 2)
- ARPP19 (cAMP regulated phosphoprotein 19)
- ASNS (asparagine synthetase (glutamine-hydrolyzing))
- ASPN (asporin)
- C5AR1 (complement C5a receptor 1)
- CALM1 (calmodulin 1)
- CCN3 (cellular communication network factor 3)
- CD36 (CD36 molecule (CD36 blood group))
- CEP15 (centrosomal protein 15)
- CLDN10 (claudin 10)
- COL10A1 (collagen type X alpha 1 chain)
- COL11A1 (collagen type XI alpha 1 chain)
- COL3A1 (collagen type III alpha 1 chain)
- CPA3 (carboxypeptidase A3)
- CSF2RB (colony stimulating factor 2 receptor subunit beta)
- CST3 (cystatin C)
- CSTA (cystatin A)
- DUSP6 (dual specificity phosphatase 6)
- EGR1 (early growth response 1)
- ERAP2 (endoplasmic reticulum aminopeptidase 2)
- FYB1 (FYN binding protein 1)
- GAGE3
- GET1 (guided entry of tail-anchored proteins factor 1)
- GULP1 (GULP PTB domain containing engulfment adaptor 1)
- HBB (hemoglobin subunit beta)
- HES1 (hes family bHLH transcription factor 1)
- HLA-DQA1 (major histocompatibility complex, class II, DQ alpha 1)
- IFT27 (intraflagellar transport 27)
- ITM2A (integral membrane protein 2A)
- JAG1 (jagged canonical Notch ligand 1)
- KIF5C (kinesin family member 5C)
- KRT6A (keratin 6A)
- LAMB2 (laminin subunit beta 2)
- LYZ (lysozyme)
- MAN2B1 (mannosidase alpha class 2B member 1)
- MMP9 (matrix metallopeptidase 9)
- NFIL3 (nuclear factor, interleukin 3 regulated)
- NME1 (NME/NM23 nucleoside diphosphate kinase 1)
- NPL (N-acetylneuraminate pyruvate lyase)
- NPR3 (natriuretic peptide receptor 3)
- PAPSS1 (3'-phosphoadenosine 5'-phosphosulfate synthase 1)
- PLAGL1 (PLAG1 like zinc finger 1)
- PLAT (plasminogen activator, tissue type)
- POSTN (periostin)
- RNASE6 (ribonuclease A family member 6)
- RTN1 (reticulon 1)
- SAT1 (spermidine/spermine N1-acetyltransferase 1)
- SATB1 (SATB homeobox 1)
- SCG2 (secretogranin II)
- SDC2 (syndecan 2)
- SELENOP (selenoprotein P)
- SLC16A1 (solute carrier family 16 member 1)
- SNX1 (sorting nexin 1)
- SORT1 (sortilin 1)
- SPARC (secreted protein acidic and cysteine rich)
- THBS2 (thrombospondin 2)
- THY1 (Thy-1 cell surface antigen)
- TIMP3 (TIMP metallopeptidase inhibitor 3)
- TM4SF1 (transmembrane 4 L six family member 1)
- TM7SF2 (transmembrane 7 superfamily member 2)
- TPSAB1 (tryptase alpha/beta 1)
- TSPAN7 (tetraspanin 7)
- TUSC3 (tumor suppressor candidate 3)

Down-regulated or lower (45):
- ABL1 (ABL proto-oncogene 1, non-receptor tyrosine kinase)
- ADO (2-aminoethanethiol dioxygenase)
- ALDH1A2 (aldehyde dehydrogenase 1 family member A2)
- ARHGEF7 (Rho guanine nucleotide exchange factor 7)
- AZGP1 (alpha-2-glycoprotein 1, zinc-binding)
- CAST (calpastatin)
- CCNE2 (cyclin E2)
- CCNF (cyclin F)
- CDCA4 (cell division cycle associated 4)
- CDKN1B (cyclin dependent kinase inhibitor 1B)
- CGA (glycoprotein hormones, alpha polypeptide)
- CRABP1 (cellular retinoic acid binding protein 1)
- DNMBP (dynamin binding protein)
- DUSP4 (dual specificity phosphatase 4)
- E2F2 (E2F transcription factor 2)
- FEM1B (fem-1 homolog B)
- FZD7 (frizzled class receptor 7)
- GATA3 (GATA binding protein 3)
- GPATCH8 (G-patch domain containing 8)
- HIVEP2 (HIVEP zinc finger 2)
- HMGCS2 (3-hydroxy-3-methylglutaryl-CoA synthase 2)
- IGF2BP3 (insulin like growth factor 2 mRNA binding protein 3)
- IGHD (immunoglobulin heavy constant delta)
- JADE2 (jade family PHD finger 2)
- JMJD6 (jumonji domain containing 6, arginine demethylase and lysine hydroxylase)
- JUN (Jun proto-oncogene, AP-1 transcription factor subunit)
- NAV2 (neuron navigator 2)
- NOTCH2NLA (notch 2 N-terminal like A)
- NT5E (5'-nucleotidase ecto)
- NUP62 (nucleoporin 62)
- PDHX (pyruvate dehydrogenase complex component X)
- RND3 (Rho family GTPase 3)
- RPP38 (ribonuclease P/MRP subunit p38)
- SCGB1D2 (secretoglobin family 1D member 2)
- SCGB2A1 (secretoglobin family 2A member 1)
- SCGB2A2 (secretoglobin family 2A member 2)
- SLC30A1 (solute carrier family 30 member 1)
- SLC38A1 (solute carrier family 38 member 1)
- STC1 (stanniocalcin 1)
- SUZ12 (SUZ12 polycomb repressive complex 2 subunit)
- TFAP2C (transcription factor AP-2 gamma)
- TIPARP (TCDD inducible poly(ADP-ribose) polymerase)
- TUBA4A (tubulin alpha 4a)
- WEE1 (WEE1 G2 checkpoint kinase)
- ZFP36L2 (ZFP36 like 2 zinc finger CCCH-type)
